Pyridoxine_CHP-212
Homo sapiens, Harmonizome dataset Tahoe Therapeutics Tahoe 100M Perturbation Atlas

Pyridoxine perturbation in CHP-212 cell line (Tahoe Therapeutics)

Set type: drug perturbation
Association: gene-drug perturbation associations by differential expression of gene following drug perturbation
Measurement: gene expression by RNA-seq

Increased expression (100):
VMP1, EXT1, PLAT, VCL, NRG1, AKAP12, PTPRD, NALF1, LSAMP, ANTXR1, BPTF, PTPRM, LINGO2, NPAS2, PRKCA, TRIO, CEMIP, CPED1, FNDC3B, BCAS3, THSD4, REV3L, B2M, CADM1, FLT1,
TPM1, ST6GALNAC3, HSP90AA1, ATRX, CALD1, ADGRB3, TIMP3, MEF2A, ANKRD17, DST, IGFBP5, SLITRK6, GREM2, HSP90AB1, ASPH, FAM13A, IER3, PITPNC1, BMPR2, IGFBP3, MACF1, BICD1, EFNA5, CAMK1D, EGR1,
TOP2A, ADAMTS1, FNDC3A, DCAF7, NFAT5, MYCN, DTNA, SMURF2, MAP3K1, NFE2L1, EGFR, NREP, VIM, MCL1, KCTD16, DKK2, TANC2, RPTOR, GBE1, MTHFD1L, STK38L, MBTD1, LRFN5, TIMP2, TPM4,
LUC7L3, PACS1, LPP, STAT3, SLC38A2, KCNT2, KLHL13, RPL23, TPM3, HSP90B1, RNF150, RAD51B, COL4A5, TLE4, LIMA1, ARHGAP9, CRH, SLC39A11, HIVEP2, LIMCH1, USP34, DNAJC5, PDE4D, DHX40, TRIM24

Decreased expression (100):
- IGF2 (insulin like growth factor 2)
- DDX1 (DEAD-box helicase 1)
- PTMA (prothymosin alpha)
- HSPA5 (heat shock protein family A (Hsp70) member 5)
- EEF2 (eukaryotic translation elongation factor 2)
- COL1A1 (collagen type I alpha 1 chain)
- TPST1 (tyrosylprotein sulfotransferase 1)
- FMN1 (formin 1)
- LPIN1 (lipin 1)
- HIF1A (hypoxia inducible factor 1 subunit alpha)
- TRIB2 (tribbles pseudokinase 2)
- DYNC1H1 (dynein cytoplasmic 1 heavy chain 1)
- TPT1 (tumor protein, translationally-controlled 1)
- NPEPPS (aminopeptidase puromycin sensitive)
- PHF3 (PHD finger protein 3)
- USP3 (ubiquitin specific peptidase 3)
- LMNA (lamin A/C)
- MDM2 (MDM2 proto-oncogene)
- RPL12 (ribosomal protein L12)
- SCD (stearoyl-CoA desaturase)
- TAF1D (TATA-box binding protein associated factor, RNA polymerase I subunit D)
- RNF213 (ring finger protein 213)
- AKT3 (AKT serine/threonine kinase 3)
- WDR45B (WD repeat domain 45B)
- TULP4 (TUB like protein 4)
- RPS24 (ribosomal protein S24)
- NCOR1 (nuclear receptor corepressor 1)
- AOPEP (aminopeptidase O (putative))
- FBXW7 (F-box and WD repeat domain containing 7)
- IGF1R (insulin like growth factor 1 receptor)
- CSDE1 (cold shock domain containing E1)
- PIP5K1A (phosphatidylinositol-4-phosphate 5-kinase type 1 alpha)
- RFC3 (replication factor C subunit 3)
- MAP1B (microtubule associated protein 1B)
- KDM3A (lysine demethylase 3A)
- SERINC1 (serine incorporator 1)
- ATOSA (atos homolog A)
- PRRC2C (proline rich coiled-coil 2C)
- AP3B1 (adaptor related protein complex 3 subunit beta 1)
- ZMYM2 (zinc finger MYM-type containing 2)
- SYT1 (synaptotagmin 1)
- PUM2 (pumilio RNA binding family member 2)
- OGA (O-GlcNAcase)
- UBE2O (ubiquitin conjugating enzyme E2 O)
- ADAR (adenosine deaminase RNA specific)
- UBAC2 (UBA domain containing 2)
- SREK1 (splicing regulatory glutamic acid and lysine rich protein 1)
- LGR5 (leucine rich repeat containing G protein-coupled receptor 5)
- ARF1 (ARF GTPase 1)
- ADGRG6 (adhesion G protein-coupled receptor G6)
- PJA2 (praja ring finger ubiquitin ligase 2)
- EIF4A2 (eukaryotic translation initiation factor 4A2)
- CRABP2 (cellular retinoic acid binding protein 2)
- TOGARAM1 (TOG array regulator of axonemal microtubules 1)
- HMGB2 (high mobility group box 2)
- RPL37A (ribosomal protein L37a)
- PCCA (propionyl-CoA carboxylase subunit alpha)
- SEPTIN2 (septin 2)
- ITFG1 (integrin alpha FG-GAP repeat containing 1)
- SYNJ2BP (synaptojanin 2 binding protein)
- IQGAP1 (IQ motif containing GTPase activating protein 1)
- UBE2V1 (ubiquitin conjugating enzyme E2 V1)
- EIF3A (eukaryotic translation initiation factor 3 subunit A)
- NUP160 (nucleoporin 160)
- TNKS (tankyrase)
- PRKDC (protein kinase, DNA-activated, catalytic subunit)
- EIF1 (eukaryotic translation initiation factor 1)
- KIF21A (kinesin family member 21A)
- NRIP1 (nuclear receptor interacting protein 1)
- ELF2 (E74 like ETS transcription factor 2)
- DSCAM (DS cell adhesion molecule)
- EPS8 (EGFR pathway substrate 8, signaling adaptor)
- PHOX2B (paired like homeobox 2B)
- GNA13 (G protein subunit alpha 13)
- DENND1A (DENN domain containing 1A)
- NRP1 (neuropilin 1)
- MARCHF6 (membrane associated ring-CH-type finger 6)
- PAXBP1 (PAX3 and PAX7 binding protein 1)
- ANKRD10 (ankyrin repeat domain 10)
- MEIS2 (Meis homeobox 2)
- TMSB10 (thymosin beta 10)
- HNRNPH1 (heterogeneous nuclear ribonucleoprotein H1)
- COL3A1 (collagen type III alpha 1 chain)
- ZEB2 (zinc finger E-box binding homeobox 2)
- WTAP (WT1 associated protein)
- KDM3B (lysine demethylase 3B)
- STX18 (syntaxin 18)
- MATR3 (matrin 3)
- LMAN1 (lectin, mannose binding 1)
- ARHGAP35 (Rho GTPase activating protein 35)
- XPR1 (xenotropic and polytropic retrovirus receptor 1)
- CERT1 (ceramide transporter 1)
- ZNF37A (zinc finger protein 37A)
- C1orf21 (chromosome 1 open reading frame 21)
- SPTLC2 (serine palmitoyltransferase long chain base subunit 2)
- PNRC1 (proline rich nuclear receptor coactivator 1)
- PPP4R3A (protein phosphatase 4 regulatory subunit 3A)
- PRSS12 (serine protease 12)
- EIF3B (eukaryotic translation initiation factor 3 subunit B)
- PPP6R3 (protein phosphatase 6 regulatory subunit 3)
